Organism: Rattus norvegicus
Source: Enrichr library DrugMatrix
Set type: genes differentially expressed in rat or human cells and tissues after a compound
Resource: https://ntp.niehs.nih.gov/drugmatrix/

Up-regulated or higher (347):
Bzw2, Tmem256, Tnc, Ttc1, Mcrip2, Slc6a8, Ints13, Acyp1, Atp1b1, Pkib, Slc4a4, Larp4b, Mrpl16, Ptgds, Dpys, Arf4, Zfp746, Atp5f1c, Usp2, Thap3, Sub1, Tubb4b, Prpsap2, Aldh6a1, Hcfc1r1,
Nfe2l2, Atp5mc1, UGT1A6, Sar1b, Calb1, Cnppd1, Hadh, C18h18orf32, Baz1b, Lage3, Hexa, Rps11, L3hypdh, Dcxr, Iah1, Cdk11bl1, Srxn1, Ndufa5, Cul3, Wls, C1qc, Trappc5, Mrps25, Mrps12, Eif5,
Plrg1, Gabarap, Rps17, Pxmp4, Hmgb1, Selenoh, Selenof, Fth1, Sfr1, Lypla1, Ppp1ca, Nit2, Ppa1, Tfam, Fcf1, RGD1563521, Cops9, Fbxo9, Msrb1, Adora3, Ddit4l, Nsdhl, Rpsa, Nxt1, Dusp11,
Glrx3, Fcho2, Cpt1a, Itpa, Minpp1, Ubl3, Rtcb, Clp1, Esd, Prph, Cops4, Atp6v0e2, Hoga1, Usp5, Chmp5, Utp3, Acadm, Erlin1, Klk1b3, Ccl6, Cipc, Gk, Mat2b, Nifk, Pef1,
Slc6a18, St3gal6, Washc3, Ube2z, Mrpl15, Cdv3l1, Ca2, Serp1, Mtus1, Pcbp1, Tnfsf12, Atp6v1f, Acaa2, Lrrc42, Dnajc9, Csde1, Lyz2, Uba2, Jade1, Eif4a1, Commd6, Rab5if, Tacr1, Fam111a, Pebp1,
Lamtor4, Akr1a1, Pex11a, Wdr12, Ankrd13c, Ran, Mrpl43, LOC690109, Kgd4, Ltap1, Gemin6, Stmn1, Vdac2, Timm13, Npc2, G0s2, Mrpl41, Acat1, Clta, Zfand6, Rps3a, Ciao2b, Tmem14c, Scn4a, Cmbl,
Fxyd2, Mgst1, Ccng1, Sertad1, Chordc1, Tff3, Lrpprc, Nlrp6, Vegfa, Ndufs7, Yipf1, Tmem183a, Cisd1, Dpp7, Ugdh, Pfdn1, Rpl23, Rbis, Calml4, Mrpl32, B3galnt1, Plpbp, Ssr2, C1h9orf40, Mrps18b,
Mrpl9, Lamb1, Rpl35a, Fam98a, Mob4, Zwint, Hspa8, Hao2, Mrps24, Nap1l4, Tomm22, Churc1, Dars1, Tagln, Col4a5, Trappc2, Hibadh, Ctsf, Tagln2, Uqcc2, Ipo7, Sostdc1, Gdi2, Tbca, Tmem252,
RGD1564906, Npm1, Cstb, Krt7, Amfr, Gpx2, Defb1, Marchf6, Mrps33, C5h1orf210, Txn1, B3GNT1, Vdac3, Txnl4b, Suclg1, G6pd, Hmga2, Pfdn5, Gstp1, Tgoln2, Atp5mc3, Mgp, Cdc50a, Gspt1, Pgam1,
Atp6v0b, Rps19, Pcbp4, Pabir1, Lrpap1, Mgat3, Ddx27, Tmem147, Hspa2, Abcf2, Rpl6, Cyp2e1, Mpc1, Arl6ip5, Tardbp, Mif, Ppfia4, Nlgn2, Nat8f3, Polr1h, Ciapin1, Psmd12, Akr7a3, Wfdc2, Nme2,
Mrps23, Atp6v1c1, Bdh2, Txndc15, Xpo1, Pecr, Cxcl12, Eif2s1, Psma1, Cldn7, Glod5, Timm10, Tceal8, Stau1, Farsb, Tyrobp, Sec11a, Rarres2, Mdh2, Tnfrsf12a, Tspan3, Cd74, Ppcs, Gnpnat1, Pole4,
Mrps35, Rps10, Psmd5, Tmem223, Mrpl53, Med21, C1qbp, Degs1, Rbm3, Ggh, Cox19, Mef2a, Timm21, Psmb4, Vps72, Mtmr2, Eef1b2, Med20, Plpp2, Slc17a5, Acsm2, Pnp, Psmd13, Rbbp7, Kcna2,
Icam2, Psma6, Cdc5l, Dcn, Mmp2, Btf3, Tmed7, Dnaja2, Grhpr, Sf3b2, Scoc, Hadhb, Glul, LOC120101643, Actl6a, Ndufb8, Maf1, Ywhah, Ephx2, Wtap, Ppp1cb, Rbbp6, Nob1, LOC302085, Psmb7,
Lamtor2, Nqo1, Dus1l, Rps20, Anxa1, Trappc1, Snw1, Dhfr, Rida, Eef1e1, Rhoc, Atp5f1a, Sdf2l1, Sorbs1, Nudt4, Atp6v1h, Gpx8, Eif2s2, Pip4k2c, Snrnp27, Grpel1, Ptcd3

Down-regulated or lower (253):
Crym, Aadat, Igsf11, Psph, Thada, P4hb, Lrp2, Slc22a2, Gadd45a, Copa, H1f0, Rab6a, Macrod1, Rpl12, Tpt1, Nek7, Ppp1cc, Setd3, Atp5mc2, Gclm, Idh3g, Sdc2, Hsbp1, Msmo1, Pdia3,
Ehd1, Selenop, Sod1, Gatm, Pitpnb, Anpep, Mxd4, Vim, Sephs1, Slc3a1, Ap2m1, Ppp1r1a, Eci3, Acta2, Atp6ap2, Gsta2, Furin, Isyna1, Nedd8, Dao, Dusp7, Clcnka, Abhd14b, Ranbp1, Xpo7,
Srsf5, Gpm6a, Glmp, Mrfap1, Slc22a18, Acox1, Tmbim6, Nit1, Jkamp, Tgm2, Acads, Comt, Acsl4, Acy1, Nnt, Hspe1, RGD1565889, Coa5, Cpq, Ccdc47, Bmal1, Pbld1, Btbd2, Tpcn1, Zfp36,
Pgrmc1, Nid2, Irf2bpl, Rps6, Acss2, Cuta, Mrpl28, Slc7a12, Cubn, Bkgd, Umod, Rack1, Cx3cl1, Rmnd1, Spp2, Arl2bp, Egf, Lhpp, Bckdhb, Gstt3, Slc19a1, Ola1, Tns1, Cotl1, Grn,
Acadl, Nedd4, Adss2, Ctsl, Eef2, Apcs, Hbs1l, Psmb3, Pts, Cdo1, Slc16a1, Sgta, Pccb, Usp40, Fah, Gsta3, Khk, Cfl1, Rnf10, Tsc22d1, LOC685548, Amacr, Epcam, Enpep, PTHR1,
Hnmt, Txnip, Wbp2, Upb1, Prdx1, Pnrc1, Pck1, Ctsh, Tcea3, Cisd3, Aifm1, Pttg1ip, Spp1, Hp1bp3, Aspg, Canx, Gclc, Shmt2, Fbxw11, Prdx2, Rbpms2, Atp5po, Jun, Cox5a, Tbc1d10a,
Hspa5, Atp2b1, Ctbp1, Atp6v1a, Zfp36l1, Fahd2a, Rap1gap, Pdzk1ip1, Igfbp5, Cxxc5, Odc1, Slc22a12, Nipsnap1, Cltrn, Atrnl1, Large1, Haao, Bri3, Rab17, Cyp4a8, Btg2, Dpp4, Nop53, Kank1, Hpn,
Slc25a10, Eif4e2, Psat1, Swi5, Thnsl2, Gucy1b2, Tmem51, Cwc27, Smad5, Anapc5, Myh9, Dstn, Ctnnbl1, Cd63, Rpl32, Fbp1, Osbpl9, HIST1H4B, Sft2d2, Nherf1, Rab29, Med25, Crat, Zeb1, Lamp1,
Dnpep, Sult1c2a, Ethe1, Slc25a3, Ces1c, Pgap6, Pdk2, Mfn2, Rfk, Agxt2, Nomo1, Gc, Clic4, Ephx1, Tln1, Rpl10a, Ppp2r1b, Kiaa1191, Ndel1, Gamt, Ldhb, Echdc2, Popdc2, Cyb5a, Xylb,
Slc25a30, Slc27a2, Rpl10, Atp5pb, Mpst, Immt, Ndufb10, Ncbp1, Depp1, Ndrg1, Col4a1, Smpd1, Srrm2, St6galnac3, Dock8, Apoe, Ostf1, Ipmk, Flna, LOC103690178, Eln, Slc29a3, Bsg, Zfyve21, Sparc,
Gpx3, Osgin1, Sypl1

Gene set: Cisplatin-1.17 mg/kg in Saline-Rat-Kidney-0.25d
